# 24hr quinidine

Organism: Rattus norvegicus
Source: Enrichr library TG GATES 2020
Set type: genes differentially expressed in rat or human cells and tissues after a compound
Resource: https://toxico.nibiohn.go.jp/english/

Genes (215):
1700020N01Rikl Abhd13 Adgrv1 Ahctf1 Akirin1 ALDR5 Alkbh1 Arid4b Arl11 Ash1l Asxl1 Atf4 Atxn1l Baz1a Bcor Bfar Bhlhe40 Brd1 Brwd3 Cbll1 Ccdc25 Ccdc93 Ccnt2 Cers6 Chd1
Chd1l Chka Cldn25 Cpne8 Crebrf Crem Cstf2t Cstpp1 Ctdspl2 Cyp1a2 Dbr1 Dcaf5 Ddx21 Ddx52 Dhx9 Dido1 Dtx4 E2f1 Ednra Eif1a Eif2ak2 Elf1 Eml1 Esrrg Fam117b
Fam13a Fam149a Fasn Fbxw7 Fkbp5 Fmr1 Foxa3 Frzb Fxr1 Gadl1 Gapdhs Ggt5 Gin1 Gpbp1 Gpcpd1 Gpsm2 Gramd4 Gtpbp4 Gucy1b1 Hdip1 Helz2 Hyls1 Id2 Ifi27l2a Ifit3
Ifrd1 Igf2bp3 Inhba Inhbe Ints6 Irf9 Irs3 Itga6 Itprid2 Itsn2 Jchain Jmjd1c Jrk Kiaa0232 Kin Klf3 Klhl15 Kmt2e Krcc1 Lemd3 Leng1 Lox Lpin1 Lpxn Mad2l1bp
Mcm10 Mcur1 Med13 Med7 Mex3c Mga Mgat2 Micu3 Mphosph10 Mphosph6 Mtf1 Mtmr6 Naa30 Nasp Nedd9 Nfe2l2 Nip7 Nop58 Nr3c1 Nrip1 Nsmce3 Nudcd1 Nup153 Obi1 Onecut2
Osbpl3 Pak1ip1 Parp14 Pcp4l1 Pcyt1b Pdpk1 Phf12 Phlda3 Pklr Ppara Ppp1r10 Ppp1r12a Pprc1 Prkab1 Prnp Ptprj Pus3 Pus7l R3hdm2 Ranbp6 Rbm15 Rbpj Rcan1 Rexo4 Rhd
Rhob Riok2 Ripk4 Rnf111 Rnf138 Rnf144a Rnf144b Rnf217 Rnf6 Rpap2 Rrs1 Rtp3 Rtp4 Scaf4 Sec24b Selenop Sgk1 Shb Shroom1 Skil Slc2a5 Slc38a3 Smad7 Snx11 Socs5
Spast Spice1 Taf11l1 Tank Tasor2 Tbc1d14 Tcerg1 Tdp2 Tgs1 Thumpd1 Tiparp Tp53bp2 Tprn Trib3 Trim36 Trmt10c Ube2o Ubn1 Ufl1 Usp38 Uspl1 Utp15 Veph1 Vgll4 Wdr37
Wwc1 Wwc2 Zbtb11 Zcrb1 Zeb2 Zfp455l1 Zfp518b Zfp61 Zfp639 Zfp654 Zfp68 Zfp770 Zkscan3 Zmym2 Zmym4
